Experiment: POU4F1 KO MOUSE GSE19997 CREEDSID GENE 2947 DOWN
Species: Mus musculus (genes given as human orthologs)
Database: ChEA3 benchmark signatures
Content: genes that go down after a single transcription factor is knocked out, knocked down or overexpressed (GEO study)

Genes (148):
OAF, DUSP2, POLR1E, EPX, CLEC11A, FBP1, FGF3, CLNK, H19, PRODH, SLC35D3, ID2, CRIP1, ETHE1, CHAC1, CMA1, REEP6, HRC, B3GNT7, UNC119, PKDCC, SMIM5, BATF3, HMGN5, LDHC,
OOSP1, LTC4S, MOGAT2, ADA, GP9, MKI67, IL4, GTF3C3, TACC2, PERP, AVPI1, STAG2, CCL3, PXDC1, FCGRT, WNK4, GFI1, LRG1, ARHGDIG, TMEM53, DDC, SH2D5, MNS1, PPP1R14A, ST14,
LAT, DKKL1, B4GALNT4, GJB3, SLC6A13, SEPTIN5, PADI2, ANKRD63, CPNE5, NUCB2, CPA3, SLC45A3, ATP1B1, PRG3, P2RY6, NDC80, NHERF2, ENDOG, SELENOM, NKG7, PDXK, PHLDA2, SLC28A2, CST7, GNL2,
CASS4, RASL11B, GPX3, MPHOSPH10, SLC2A6, ECM1, LIPT2, ALAD, CCL4, S100A6, CD79B, CLU, GNL3, PGLYRP1, STAP2, IL1R2, RGCC, SPNS2, RND1, IL6, MCRIP2, PDIA2, TSPOAP1, SMAD6, CARD10,
CRACR2B, BTLA, KCNK12, SELP, F13A1, LIPG, STAT4, TSPAN4, RTKN, SCNN1A, PGLYRP2, STX3, DIPK1B, MS4A2, SLC6A12, SPNS3, SIGLEC5, TMEM119, TPSG1, PARP8, PRSS16, MTIF2, GZMB, NPL, COL18A1,
SLC38A5, GP1BB, SLC6A4, ASB2, DOK2, KCNG2, TNFSF13, TUBA8, NDRG2, FURIN, RECK, ANKRD9, PLEK2, TEC, SAPCD1, SLC52A3, RAPSN, ROGDI, LILRB4, BAIAP3, DMKN, GPC1, RAPGEF3
